Organism: Homo sapiens
Source: Harmonizome dataset Tahoe Therapeutics Tahoe 100M Perturbation Atlas
Set type: drug perturbation
Association: gene-drug perturbation associations by differential expression of gene following drug perturbation
Measurement: gene expression by RNA-seq

Increased expression (100):
TXNRD1, GAPDH, PABPC1, ERRFI1, EEF2, IGF2, EGR1, PFN1, KPNA4, BNIP3L, MKI67, KTN1, VIM, KLF6, YWHAZ, HSPD1, ACTG1, MT2A, RTN4, CSNK1A1, ERO1A, STAT1, PTPN12, MARCHF4, ACTR2,
SLC2A3, PGK1, CAPZA1, TMEM41B, LOC102724023, ADAM17, TPI1, TWF1, OSMR, HMGA1, RACK1, PCBP1, NUP58, RPL35A, STC1, KLF7, KIF5B, KRT18, RPS2, YES1, ANXA5, PTP4A2, RPS12, ARPC2, SEMA3C,
GRAMD1B, NCKAP1, PHLDA1, RPLP0, SF3B1, SRGAP1, VDAC1, SPRED2, CLTC, LATS2, ZNF292, NACA, RPS27, ITGA2, JMJD1C, NAMPT, SGK1, MT1E, MYL12A, ARL5B, LMAN1, KLF10, STAT3, CTTNBP2NL, SET,
UBE2D3, RPL12, YBX3, PFDN2, CAPRIN1, MYL12B, RPL37, PAICS, RUSC2, PA2G4, ARPC1B, S100A11, MYC, MMP12, BBX, RPS14, CITED2, TNPO3, PYGL, CCDC88A, TMED2, KCMF1, KPNB1, NR4A2, NR4A3

Decreased expression (100):
- HSPA5 (heat shock protein family A (Hsp70) member 5)
- HNRNPA2B1 (heterogeneous nuclear ribonucleoprotein A2/B1)
- HSP90B1 (heat shock protein 90 beta family member 1)
- UBC (ubiquitin C)
- MCL1 (MCL1 apoptosis regulator, BCL2 family member)
- ZCCHC7 (zinc finger CCHC-type containing 7)
- AHNAK (AHNAK nucleoprotein)
- PTMA (prothymosin alpha)
- ITPR2 (inositol 1,4,5-trisphosphate receptor type 2)
- RBM39 (RNA binding motif protein 39)
- HSP90AB1 (heat shock protein 90 alpha family class B member 1)
- AGAP1 (ArfGAP with GTPase domain, ankyrin repeat and PH domain 1)
- LRPPRC (leucine rich pentatricopeptide repeat containing)
- IGF1R (insulin like growth factor 1 receptor)
- RPS27A (ribosomal protein S27a)
- AEBP2 (AE binding protein 2)
- PPP6R3 (protein phosphatase 6 regulatory subunit 3)
- ASH1L (ASH1 like histone lysine methyltransferase)
- USP34 (ubiquitin specific peptidase 34)
- ZFAND3 (zinc finger AN1-type containing 3)
- SHANK2 (SH3 and multiple ankyrin repeat domains 2)
- CANX (calnexin)
- GOLGB1 (golgin B1)
- PCBP2 (poly(rC) binding protein 2)
- PDE4D (phosphodiesterase 4D)
- TPM3 (tropomyosin 3)
- INTS6 (integrator complex subunit 6)
- PDE10A (phosphodiesterase 10A)
- MTHFD1L (methylenetetrahydrofolate dehydrogenase (NADP+ dependent) 1 like)
- AFF3 (ALF transcription elongation factor 3)
- EIF4A1 (eukaryotic translation initiation factor 4A1)
- DNAJC5 (DnaJ heat shock protein family (Hsp40) member C5)
- DNAJA1 (DnaJ heat shock protein family (Hsp40) member A1)
- EEF1A1 (eukaryotic translation elongation factor 1 alpha 1)
- TRIP12 (thyroid hormone receptor interactor 12)
- NPM1 (nucleophosmin 1)
- KCNMA1 (potassium calcium-activated channel subfamily M alpha 1)
- THSD4 (thrombospondin type 1 domain containing 4)
- ENO1 (enolase 1)
- SFPQ (splicing factor proline and glutamine rich)
- CDK12 (cyclin dependent kinase 12)
- HNRNPC (heterogeneous nuclear ribonucleoprotein C)
- ZNF638 (zinc finger protein 638)
- ANKRD11 (ankyrin repeat domain 11)
- PTK2 (protein tyrosine kinase 2)
- PTPRN2 (protein tyrosine phosphatase receptor type N2)
- FNDC3B (fibronectin type III domain containing 3B)
- PDIA4 (protein disulfide isomerase family A member 4)
- NF1 (neurofibromin 1)
- EIF3A (eukaryotic translation initiation factor 3 subunit A)
- RSF1 (remodeling and spacing factor 1)
- ATRX (ATRX chromatin remodeler)
- NASP (nuclear autoantigenic sperm protein)
- ATXN1 (ataxin 1)
- WDR70 (WD repeat domain 70)
- SMYD3 (SET and MYND domain containing 3)
- TPM2 (tropomyosin 2)
- RIMS2 (regulating synaptic membrane exocytosis 2)
- APLP2 (amyloid beta precursor like protein 2)
- BRD2 (bromodomain containing 2)
- HNRNPU (heterogeneous nuclear ribonucleoprotein U)
- DENND1A (DENN domain containing 1A)
- KDM4B (lysine demethylase 4B)
- YAP1 (Yes1 associated transcriptional regulator)
- CALM2 (calmodulin 2)
- TRA2A (transformer 2 alpha homolog)
- EIF4G3 (eukaryotic translation initiation factor 4 gamma 3)
- CTTN (cortactin)
- WWOX (WW domain containing oxidoreductase)
- VCP (valosin containing protein)
- ZSWIM6 (zinc finger SWIM-type containing 6)
- TANC2 (tetratricopeptide repeat, ankyrin repeat and coiled-coil containing 2)
- ERC1 (ELKS/RAB6-interacting/CAST family member 1)
- RERE (arginine-glutamic acid dipeptide repeats)
- SRSF5 (serine and arginine rich splicing factor 5)
- CALR (calreticulin)
- CAMTA1 (calmodulin binding transcription activator 1)
- CAMKMT (calmodulin-lysine N-methyltransferase)
- SPDYA (speedy/RINGO cell cycle regulator family member A)
- PRRC2B (proline rich coiled-coil 2B)
- HNRNPM (heterogeneous nuclear ribonucleoprotein M)
- TAOK1 (TAO kinase 1)
- ARID4B (AT-rich interaction domain 4B)
- UBR5 (ubiquitin protein ligase E3 component n-recognin 5)
- RAD51B (RAD51 paralog B)
- HMGA2 (high mobility group AT-hook 2)
- PRH1 (proline rich protein HaeIII subfamily 1)
- GNB1 (G protein subunit beta 1)
- TAF15 (TATA-box binding protein associated factor 15)
- SAMD4A (sterile alpha motif domain containing 4A)
- ATP2A2 (ATPase sarcoplasmic/endoplasmic reticulum Ca2+ transporting 2)
- SND1 (staphylococcal nuclease and tudor domain containing 1)
- CTNNA1 (catenin alpha 1)
- H1-0 (H1.0 linker histone)
- PDLIM5 (PDZ and LIM domain 5)
- WNT2B (Wnt family member 2B)
- OGA (O-GlcNAcase)
- N4BP2L2 (NEDD4 binding protein 2 like 2)
- PRELID2 (PRELI domain containing 2)
- RYR3 (ryanodine receptor 3)

Set: Flutamide_NCI-H23
Flutamide perturbation in NCI-H23 cell line (Tahoe Therapeutics)
